# ARC-239

Organism: Homo sapiens
Source: Enrichr library LINCS L1000 Chem Pert Consensus Sigs
Set type: genes differentially expressed after treatment with a drug or compound
Resource: https://maayanlab.cloud/sigcom-lincs/#/Download

Up-regulated or higher (247):
MSANTD2, MT1X, DOK5, EREG, CEACAM5, HS3ST1, EIF1AY, P4HA1, CALB1, SYBU, ABCD3, TENT5A, TFF3, AP3S1, TFF1, F13A1, COL5A2, STT3A, POSTN, MRPL39, CLTB, SELENOW, RIDA, IGFBP5, SLC26A2,
MME, SLC43A3, HILPDA, ADAMTS5, CALCA, SLC1A1, MT1M, TREM1, CLNS1A, SCYL3, RCN1, CHPT1, CHL1, AFF1, TIMM8B, GATM, DECR1, PAK1, LMO2, CTNND2, ZNF586, WASHC4, KBTBD11, CXCL3, DACT1,
TMEM100, HS2ST1, ATIC, COL11A1, PCK2, PTGIS, GAD1, RWDD2B, S100A8, XPO7, TNFAIP6, BCL2A1, LMO3, LPAR2, GULP1, ANXA5, PNMA2, LRP4, BTK, LRP8, LPAR1, GLB1L2, CXCL8, GSTM3, TSEN2,
S100P, MT1E, CRLF1, BEX1, TEX30, LAMP5, ZW10, ASRGL1, NOTCH2NLA, SPINK1, RARRES1, KRT19, CYBA, PTPRD, TMEM242, LDHB, SEMA5A, MAPT, RBP1, COL9A3, PCCA, VNN1, PGAM1, GCLM, CCNG2,
NAV3, GPX7, SCRG1, TRIM8, TM4SF4, VTCN1, DERA, CYP26B1, SLC12A2, TNFRSF11B, SLC4A4, PSMB3, AREG, PLIN2, KRT20, HNRNPL, HSD17B2, CCND2, CLDN10, AGT, ATP10B, ABAT, AASDHPPT, ENO1, ITM2C,
EPS8, MT1HL1, PTER, ANXA6, SSX2IP, LY86, LGALS4, PROM1, SQOR, PIH1D1, HMGB3, MAP4K4, PTX3, TXNDC9, TSPAN5, RBBP4, TPBG, IL1B, S100A7, SATB2, ACAT2, RAP1GAP2, TCTN1, WSB1, GMFB,
DPYSL2, CHRNA3, KIAA0753, LAT2, TFPI, CNOT4, ZCCHC24, CX3CR1, KRAS, KDM5D, GCA, ICA1, AK2, THY1, SLC25A15, NT5E, VCAN, G0S2, PLOD2, ASCL1, TG, FABP1, SLC17A1, SCD5, SDHD,
RNASE2, RCAN1, PEX11A, CLIC1, PMP2, ALDH1A3, NPAS3, BPIFA1, S100A6, SLC27A2, KCTD14, COMMD8, ZBTB20, ECI2, SYT1, ID4, SRPX2, SLC24A3, KRT23, SERPINE2, SERPINB2, NAT1, RAB25, NFAT5, GLDC,
TYRP1, MYB, HSBP1, NPIPB3, KCNE4, CRYAB, AAMDC, KLK12, CNR1, LGALS1, BACE2, SYT17, CASP2, MPHOSPH6, EIF5A, CRIP1, SMAD3, PRR7, STAR, TMC5, ENPP1, RUBCNL, SMAGP, CEMIP, PPME1,
FLT3, EDN3, ECM1, SLC25A37, MT1G, B4GALT6, LTBP3, CLEC11A, GOLGA7, ALCAM, DBN1, DEFB1, MT1F, VAT1, HDDC2, ANXA2, GOLT1B, VIM, F12, FAR2, E2F2, COMP

Down-regulated or lower (246):
SERPINA1, IGF2BP3, ADAT1, ARG2, IDO1, CDH5, SMAD7, CPM, KCNS3, CLCA2, NR4A1, PAX5, NMT2, HLA-DPA1, EMCN, IL7R, CCR7, OGDH, KDR, CCL19, CD40, GIMAP6, PON3, TLE5, GPR87,
CSF2RB, TNFSF10, CXCL13, TSPAN9, TBX2, EFEMP1, TMT1A, C1QB, RIN3, TIAM1, HERC6, PLN, IFIT1, STK10, WDR7, SMC1A, BTBD3, ASAP2, FRZB, LIMCH1, QPCT, SOCS1, CSRP1, ALDH1A1, PHTF2,
ABCG1, TGM2, LPAR6, MPZL2, G6PD, CRISP3, SUV39H1, MICAL2, AGTR1, GEM, PIR, CXADR, MAN2A1, IL2RB, LCK, TCIM, DEGS1, COL4A6, MET, ROBO1, DNAJB1, CYP4B1, DCLK1, KRT13, SEC62,
BCAM, SLC6A8, LAPTM4B, LAMA5, LAMP3, CCL5, SERINC5, TM4SF1, ST6GAL1, TGFBR2, SLC27A3, BRD4, FOSB, FIS1, SPARCL1, SLC25A13, RASGRP1, SLPI, GZMK, IFI16, PCNA, TBC1D4, ANOS1, ACP5, NR2F1,
IFRD1, COL4A5, CCNB2, CD52, NRBP1, PLA2G7, IFRD2, SLC1A3, ACTN4, C1QA, MUC16, LTB, PEG10, TAX1BP3, KIF5B, RGCC, LDLRAP1, IL32, CUL1, GABRE, RFTN1, CLEC2B, CX3CL1, GZMA, RUNX3,
HOXD1, FZD2, POMZP3, SPOCK2, PPP1R15A, CYFIP2, TP63, ITGA6, MEST, BEX3, CD48, IFI44L, MYH11, CXCL9, ACTG2, PLA2G4A, ITK, RGS1, ARHGEF3, IGLL1, ELP1, KCNK3, GPC3, MFAP4, TARP,
WLS, KRT5, CCL8, IKZF1, THOC2, TMSB15A, ZCCHC2, TFRC, TGFB1, PRDX2, FPR3, ZNF331, OSBPL10, FZD5, TACSTD2, RNF167, SFTPD, CPA3, RTN1, MAPK6, STAM, FOXG1, RCAN2, CCR2, HSPA1A,
GPX4, MCOLN1, EML1, LDOC1, POU2AF1, CXCL11, AQP3, LRIG1, ADA2, PTGDS, LUM, CDH1, CALD1, GPR171, TLN1, GSDME, FBLN1, DOCK4, DAXX, A2M, KRT17, SMPDL3A, ADAMDEC1, ADGRF5, NAPA,
NEK2, NUCB1, ARNT2, CEBPZ, KLF13, CXCL10, GNAS, HSPH1, NXN, FOLR1, TUBA4A, GMPR, MECOM, MOAP1, GATA3, MMP9, MMP10, GNPTAB, JCHAIN, PLEKHO1, COL21A1, NVL, CD74, STAP1, CD27,
CCR5, PTGER4, ADH1B, TMEM259, LEF1, C3, EGFL6, VWF, ADRB2, SIGLEC1, SNRK, KLRB1, COL7A1, FILIP1L, PALMD, EDEM1, XCL1, NUAK1, FGFR3, SCGB1A1, SVIL
